Organism: Mus musculus
Source: Enrichr library RNAseq Automatic GEO Signatures Mouse
Set type: genes differentially expressed between conditions of a GEO RNA-seq study

Up-regulated or higher (249):
9030619P08Rik, 9030624G23Rik, A530064D06RIK, Aaas, Abcb1b, Abhd2, AC133103.2, AC149090.1, Adam8, Adrb3, Aen, Afp, Ak7, Alg14, Alpl, Ang, Ankrd55, Ankrd6, Apol9a, Apol9b, Arf6, Aspm, Atp1b3, Atp8b5, B4galt5,
BC021614, BC023105, BC035947, Bfsp2, Bmyc, Calcr, Capza1-ps1, Ccng1, Ccp110, Cd300ld, Cd44, Cdhr2, Cdkn1a, Cep170b, Ces2e, Cfap100, Cfap53, CH25-588N10.2, Ckap2, Clec4d, Clp1, Col5a2, Commd3, Cox6b2, Cpap,
Cplane1, Creld2, Csf1, Csf2rb, Csmd3, Csprs, Cstdc4, Cxcl9, Cyp21a1, Cyp2a22, Cyp2b9, Cyp2d12, Cyp2u1, Cyp4v3, Ddias, Ddx17, Ddx24, Defb28, Dglucy, Diaph3, Dkk4, Dmac1, Dnai1, Dnajb4, Dpp10,
Dpy19l3, Dusp6, Eaf2, Eda2r, Ephx1, Ermp1, Esr1, Exoc4, Ezr, Fam111a, Fam168a, Fam25a, Fcgr4, Gabra3, Gadd45a, Gbp2, Gbp2b, Gbp7, Gbp9, Gm10780, Gm11960, Gm12191, Gm12903, GM14548, Gm15128,
Gm15931, GM17615, GM21750, Gm3973, Gm44911, Gm4764, Gm4841, Gm5380, Gm5784, Gm5970, Gm6264, Gm6493, Gm7281, Gm7336, Gm8113, Gm8334, Gm9949, Golt1b, Got1l1, Gpd1l, Gria3, Gria4, Gstm3, Gstp2, Gtpbp4-ps1,
Gtse1, Gvin1, Gvin2, Hcar2, Herc6, Hsd17b6, Hsp90aa1, Icam1, Ier5, Ifi205, Ifi213, Ifi27, Ifih1, Igtp, Inka2, Ints2, Irf9, Irgm1, Kifc1, Kpna2, Lrp2, Lsamp, Lsp1, Ltbp1, Ly75,
Manf, Map3k20, Mbd1, Mbl2, Mdm2, Mep1a, Mep1b, Mlec, Mmd2, Morc3, Mrpl33, Mx2, Mxd1, Mybl1, Myo5b, Neto1, Nfe2l2, Arc, Nptx1, Nxph1, Obox4-ps24, Obox4-ps5, Obp2a, Ott, P2rx7,
Parp14, Parp16, Pcdh7, Phlda3, Pierce1, Pisd-ps1, Plac9, Plcd3, Plekhb2, Plk2, Psrc1, Ptafr, Ptpn1, Rabl6, Rcan1, Resf1, Retnlg, Rlf, RP23-179K7.3, RP23-41B18.5, Rpl3-ps1, Rpl34-ps1, Rpp40, S100a11, S100a9,
Saa3, Samsn1, Sell, Sertad4, Slc10a2, Slc13a5, Slc34a2, Slc37a1, Slc41a1, Slc7a15, Slc7a3, Sod3, Sp140l1, Spink1, Spout1, Srp54a, Srp54b, Stat1, Steap4, Sult3a1, Tbl2, Tchh, Tek, Polk, Tgm1,
Tgtp1, Them5, Tincr, Tmem254, Tmem43, Tmigd1, Ttc39a, Txnl4a, Tyms, Ube2l6, Ugt2b37, Ung, Usp18, Vil1, Vmn1r-ps128, Vwc2, Wdr72, Wfdc15b, Zfp54, Zfp969, Zfp972, Zfp979, Zfp993, Zmpste24

Down-regulated or lower (250):
Dlc1, Gas1, Ppp2r1b, Mug2, Hectd2, Rnf125, Hamp2, Tdrp, Ncoa4-ps, Tmem150a, Pkd2, Svip, Pclo, Myo1e, Sc5d, Capn10, H2ac20, P2ry4, H2-Q10, Tmem131l, Tfdp2, Aff1, Vmn1r51, Oxsm, Gm10259,
Cpq, Nr1d1, Me1, Map3k5, Serpine2, Mn1, Helb, Miip, Trim24, Klhl24, Slc16a11, Tm7sf2, Ift57, Apobec3, Dym, Hmgcs1, Nfib, Gnmt, Pigp, Acacb, Bok, Myo1b, Thra, Fitm1, Cavin2,
Gm3375, Pxmp2, Wdr91, Nt5c3, Ankrd50, Rfx4, Arsa, Nr2f2, Abca5, Ipmk, Cyp2c38, Sgms2, Aldh3a2, Mios, Ccdc24, Aldoc, Mug3-ps, Rpl34, Syde2, Sesn1, Tspyl4, Chac1, Klhl33, Gabarapl1, Abcc3,
Necab1, Ehd3, Pcsk6, Cisd1, Zfp629, Dock8, Gm6123, Pdzrn3, Pdha1, Glb1, Etnppl, Gucd1, Nt5c2, Atg5, Glul, Dlg3, Fzd6, H1f4, Ces2a, Hspg2, Rtn4rl1, Nectin3, St6galnac1, Srgap3, Carmil1,
Gm43158, Kpna2rt, Mug4-ps, Ppp1r3c, Capza1, Camk1d, Pdk1, Sgk2, Smad9, Acsm3, Tymp, Gna14, Pold1, Ttc3, Dennd11, Wdr81, Trp53inp2, Or13a26, Tlr5, Arrdc2, Ppp1r9a, Tspan33, Nrbp2, Tmem106b, Pfkl,
Lrch1, Fbxl20, Tmt1a2, Acsm2, Styk1, Rpl15-ps2, Arhgef37, Rnf152, Arrdc3, Serinc3, Adcy9, Nmt2, Haus4, Rnaset2a, Dnajc28, Elovl2, Enpp2, Rpl15-ps6, Aqp1, Pik3c2g, Iah1, Fv1, Gm5424, Ttbk1, Gm6293,
Rmdn2, Kcnb1, Ces1e, Il12rb1, Rtraf-ps, Atraid, Prkn, Fam117b, Lrp5, Plekhf1, Phlpp1, Elovl5, Perp, Ahcy, Flcn, Klf12, Sack1h, Rbak, Tedc2, Dyrk2, Ebpl, Nkiras1, Naga, Cryz, Camk2b,
Coq8a, Erbb4, Pard3b, Ugt1a5, Scd1, Ap4b1, Nxt2, Slc44a1, Elp4, Slc1a2, Tgfbr3, Tenm3, Cdo1, Dct, Slc49a4, Lipc, Dcdc2a, Glo1, Gm14399, Prob1, Tcim, Vldlr, Ar, Mme, Srd5a2,
Nim1k, Pxdc1, Susd4, Oat, Mospd2, Wwox, Scai, Tsc1, Foxk1, Cyp2j9, Nuggc, Fbxo6, Mcc, Arhgef19, Zfand4, Cyp27a1, Casp6, Mug7-ps, Immp2l, Tmtc4, Ugt1a1, Stat5b, Cyp2c39, Zfyve1, Btbd1,
Kit, Cadps2, Spata2l, Zfp982, Acss2, Tmt1a3, Nqo2, Cnot6l, Gramd2b, Nlrp12, Rdh11, Rpl3, Lpcat3, Cxxc5, Gm26712, Ugt3a1, Ppa2, Cfap20dc, Slco1a4, Mims1, Clcn4, Lactb2, Cdc14b, Magix, Dpp4

Set: Trim24 Spontaneous Accumulation Hepatocellular GSE61117 1
Study: GSE61117
